# BRD-A58767537_afatinib_LNCAP_24_h_10_um

Organism: Homo sapiens
Source: Harmonizome dataset LINCS L1000 CMAP Signatures of Differentially Expressed Genes for Small Molecules
Set type: small molecule perturbation
Association: gene-small molecule associations by differential expression of gene following small molecule perturbation
Measurement: gene expression by L1000 assay

Increased expression (168):
1060P11.3, ABCC5, ABHD4, ACAT2, ADGRG2, AIF1, AKAP8L, AKR1C1, AKR1C2, AKR1C3, ALDOC, AMDHD2, ARHGEF2, ARHGEF6, ASAH1, ATF4, BEX3, BGN, BNIP3L, CARMIL1, CCPG1, CD163, CDH5, CDKN1A, CEBPB,
CELF2, CEMIP, CEMIP2, CFB, CFTR, CHN2, CLN3, COL1A1, CRABP2, CREB3L2, CTSA, CTSD, CYFIP2, CYP1B1, DAB2, DCLK1, DDIT3, DDIT4, DEFB1, DEPP1, DHCR24, DHCR7, DNAJB2, DNAJC6, EBP,
ENO2, ENPP4, EPAS1, EPHX1, ERG28, EVI2A, FADS1, FAM117A, FAXDC2, FDFT1, FDPS, FNDC3B, FOXO4, FTH1, GABARAPL1, GABRE, GADD45A, GCLM, GLRX, GLUL, GNPDA1, GNS, GPNMB, GRN, H1-0,
H1-2, H2AC6, H2BC21, HBB, HMGCS1, HMOX1, HSD17B7, HSPA6, HSPB8, HTATIP2, IDI1, IDS, IFI30, IGFBP3, INSIG1, ITGA5, ITM2A, KLHL24, KYNU, LAMP2, LDLR, LMO2, LSS, LY96, MBNL2,
ME1, MFAP5, MICALL1, MOSPD1, MSMO1, MSRB1, MTSS1, MVP, MYO1D, NAGK, NEAT1, NEU1, NOS3, NPC2, NUPR1, OLFML2B, OLFML3, P4HA2, PDZK1IP1, PECAM1, PLCB1, PLIN2, PLVAP, QPRT, RAB29,
RAB32, RASGRP3, RHOBTB3, RHOQ, RIN3, RIT1, RNASE1, RRAGC, S100A14, S100A9, SC5D, SCD, SELENOP, SERPINA3, SERPINB1, SERPINH1, SH3GLB1, SLC11A2, SLC30A1, SLC3A2, SLC7A11, SLC7A8, SQLE, SQSTM1, STAB1,
STX3, SULT1A1, TCEAL9, TENT5A, TM6SF1, TMEM135, TPBG, TPP1, TSPAN7, TWF2, UCP2, UPF3B, VAT1, WIPI1, WNK1, YPEL5, ZIC1, ZNF91

Decreased expression (129):
ABCE1, AHCY, AHR, AKAP1, AKAP12, AMD1, ANK3, ANO1, AREG, ATP1B1, BCHE, BOP1, BZW2, C1QBP, CALD1, CDC45, CDCA4, CDH11, CDK1, CHPT1, CKLF, COL1A2, COL3A1, CPNE3, CSE1L,
CTBP2, CTPS1, CXCL13, CXCL8, CXCR4, DDX21, DHFR, DHX9, DPH2, EIF3K, EMP1, ESR1, ETV1, FBL, FEN1, FHL1, FXYD6, G3BP1, GAL, GINS1, GINS2, GPM6B, GSTM3, GTPBP4, GUCY1A1,
HELLS, HOMER2, IGF1R, IGFBP7, IPO4, IPO5, KCTD12, KLK2, KLK3, LAMA3, LDHB, LMNB1, LRIG1, LUM, MAD2L1, MAGEA3, MARCKS, MCM10, MCM2, MCM3, MCM4, MCM6, MME, MRPL12, MRPS2,
MYC, MYCBP, MYCBP2, NDNF, NFIB, NME1, NOLC1, NOP16, NOP56, NREP, ODC1, PA2G4, PAICS, PAK1IP1, PCNA, PLAT, PNP, POLE3, PPAT, PPIF, PRDX4, PRKAR2B, PRKCD, PRKDC, PRPF4,
PUF60, RFC3, RRS1, RSL1D1, RUVBL1, SAMHD1, SEPHS1, SLC25A32, SOX4, SPDEF, SPON1, SRM, SRSF7, TCF4, TFAM, TFB2M, TFPI2, THAP11, TMPO, TMSB15A, TRIP13, TSEN34, TSPAN13, TUBB4B, UBE2C,
UGCG, UNG, VIM, ZNF239
